Organism: Homo sapiens
Source: Enrichr library LINCS L1000 Chem Pert
Set type: genes differentially expressed after treatment with a drug or compound
Resource: https://clue.io/

Up-regulated or higher (212):
SIK3, TPST2, RTN3, ME1, DHCR7, ATG12, SERTAD2, DNAJC6, OXTR, EMC3, CDKN1A, KIF2C, ARHGEF2, SQSTM1, CLU, GBE1, RIOK3, MAN1A1, ZBTB43, WIPI2, PHF1, RASGRP1, CHMP2B, IFI27, RB1CC1,
TMEM59, MCUR1, DPT, EIF2AK3, DHCR24, SUCO, ALDOC, FADS2, EPHX1, H4C8, MXI1, H2AC6, NUCB2, NEU1, ENO2, XIST, CBR3, AP1G1, ERBB4, CRYAB, KLHL24, SLC7A7, SCPEP1, SULT1A1, SLC16A7,
YIPF6, USP47, SECISBP2L, CCPG1, QPRT, BTG1, NTRK2, BAMBI, ATP2B1, DEFB1, PPP1R15A, DAB2, HMGCS1, ARMCX3, PIR, P4HA1, NQO1, CYB5R1, IFRD1, RNF11, TMEM45A, GLA, SCD, HSPB8, HSP90B1,
ABHD3, HMOX1, DNAJB9, RABEP2, SLC2A3, GPRC5B, RRAGC, FKBP11, SLC2A1, STAM, G6PD, ULK1, SERINC1, KEAP1, KDM2A, NPC1, PROM1, DDIT3, LGALS8, ATF3, IDI1, FAM8A1, SCGB2A2, LOC100129361, MIR22HG,
EEIG1, VWA5A, ALDH2, ADAMTS5, MOSPD1, BRD2, PIP, BLVRB, TUFT1, SYNE3, SC5D, BNIP3L, SEC62, CLEC3B, CD36, PLPP3, OSER1, EGF, CHPT1, RAB9A, SELENOP, APOL2, ZNF91, CYLD, CIDEC,
ATP1B1, ACSL3, PIK3C2A, ZNF12, SLC33A1, RAPGEF2, CRBN, GULP1, OGA, WIF1, NFE2L1, PSAP, ANKRD12, F13A1, GABARAPL1, DDX52, ALDH3B2, PPP1R2, APOL1, RETREG2, P4HA2, ISCU, SH3BP5, H1-2, FAM117A,
BTN3A2, LMO4, RAB5IF, PSMD12, SERPINI1, KDELR3, MLLT11, RBP4, RYBP, HSPA6, FADS1, MED13, ATP9A, RNF103, SLC1A1, AKR1C1, UBXN7, FOXO4, FASTKD5, SH3BGR, RNF114, NUPR1, ZNF292, GPR137B, GPM6B,
USP14, MSMO1, FAM13B, YPEL5, STK38L, TIMP3, TUBB2A, PIK3R3, AKR1C2, UBXN4, TMEM41B, RIT1, ABHD4, PDIA3, PRKAR2B, ARL8B, SNX11, GLRX, STK38, KDM6A, HLA-E, LCN2, APPBP2, EPM2AIP1, PPM1A,
UCHL1, CEBPA, BSDC1, WIPI1, FZD7, GATA3, MAP1LC3B, DNAJB2, TXNIP, SLC5A3, ATP6V1A, CES1

Down-regulated or lower (190):
ADRB2, ADSL, AHCY, AK2, AKAP12, AKR7A2, AKT3, ALDH1A3, AMIGO2, APEX1, AREG, ARHGDIA, ARHGDIB, AURKB, BOP1, BUB1, C1QBP, C3, C7, CAD, CALD1, CAMK2N1, CCNA2, CCNB2, CCND1,
CCNF, CD44, CDC20, CDCA3, CDK4, CDKN3, CENPA, CEP55, CHEK2, CHGB, CKLF, COTL1, CSE1L, CSTA, CTPS1, DDIT4, DHFR, DLGAP5, DLK1, DPH2, DPYD, DUSP4, DUSP6, DUT, EIF4EBP1,
EIF5A, ENO1, EREG, ERLIN1, EXOSC2, EXOSC5, F3, FABP5, FBL, FEN1, FGFBP1, FJX1, FKBP5, FXYD5, GALE, GART, GINS1, GINS2, HADH, HES1, HMGA2, HMGB2, HMGB3, HS3ST1, IER3,
IFITM3, IFRD2, IGFBP7, IGKC, IGL, IL1B, IL1RAP, IMPDH2, IPO4, IPO5, JADE2, KIF20A, KRT7, LIG1, LMNB1, LSM7, MAD2L1, MALL, MCM2, MCM3, MCM4, MCM6, MCM7, MRPL12, MRPL3,
MT1E, MT1F, MT1G, MT1H, MT1HL1, MT1X, MT2A, MTHFD1, MYBL2, MYC, MYH11, NET1, NETO2, NFIB, NFKBIA, NHP2, NLE1, NME1, NOLC1, NOP16, NPM1, NPM3, NR2F1, NREP, NT5E,
NUP93, PA2G4, PAICS, PCLAF, PCSK1, PFAS, PFKP, PGM1, PHLDA1, PLAT, PLEKHJ1, PLK1, PLXNA2, POLD2, POLE2, PRKCH, PRSS2, PSPH, PTTG1, PUS7, RAB31, RAC2, RANBP1, RBM3, RFC2,
RFC3, RGS1, RPL22, RPS4Y1, RRM2, RRP1B, RRS1, RUVBL1, S100A2, SERPINA1, SERPINB2, SERPINE1, SFRP1, SIGMAR1, SLC43A3, SLIRP, SNRPE, SORL1, SRI, SRM, SRSF7, SSRP1, SUV39H1, SYNCRIP, TFDP1,
TFPI2, TGFBR2, THBS1, TIMM13, TIMM9, TIMP1, TMPO, TOP2A, TPM2, TPX2, TRIP13, TUBB, TYMS, UBE2C, WDR77

Gene set: LJP006 MCF10A 24H-radicicol-10
